Organism: Homo sapiens
Source: Enrichr library LINCS L1000 Chem Pert Consensus Sigs
Set type: genes differentially expressed after treatment with a drug or compound
Resource: https://maayanlab.cloud/sigcom-lincs/#/Download

Up-regulated or higher (247):
SPC25, MPHOSPH9, TYRP1, PCTP, EMP2, IL6ST, NFIB, SLC24A3, MMD, ISYNA1, NPTX2, ATP5F1E, SEC23A, SYCP2, TIAM1, PTP4A1, IGFBP1, PTPN3, ZNF148, EPN2, KLK7, PHACTR2, ADGRG6, PROM1, KCND3,
KIF20A, NBN, TBC1D9, GUCY1B1, NBEA, CENPU, VANGL1, MSMB, PPP4R3A, LAMB1, PNMA8A, MAOA, CAV2, PRR7, TBL1X, DVL3, ADGRF5, PBLD, STARD13, ARID1A, RBM34, SORBS1, CA12, GRB14, PLAT,
SLC17A3, CCDC88A, STC1, KYNU, EOGT, LPP, RARRES1, MCOLN1, TTC3, MAP4K4, MAP3K5, DKK1, EMX2, IFT122, GSTM3, WWTR1, HERC6, NR2F1, GALNT11, CLEC3B, JADE2, F2R, A2M, DEGS1, ATXN1,
AQP1, DLG5, LGALS1, PDZK1, GSDME, TFPI2, CIT, IARS2, RNPEP, PIK3R1, FXYD2, MICB, IGFBP4, CHMP4A, WFDC1, SLC47A1, IFT57, SOWAHC, ZBTB38, AGR2, ANP32B, NCAM1, PPP2R5E, RBP1, FTO,
SLC3A1, MAOB, ABCG2, PLK2, PRAME, CRYBG1, GBA3, TNFRSF21, SASH1, CPA3, NEK2, IGSF3, APBA2, TPSB2, YWHAB, ARHGAP29, COL4A6, USP13, CXCL6, ARL2BP, TPSAB1, SLC16A6, CDC25B, SEZ6L2, MMP10,
NELL2, KCTD5, GTPBP8, PLA1A, INPP4B, OLFM1, AREG, AHR, CUX1, ABCC5, GATA3, CLIC4, LAMA5, TSPYL5, ADCY1, MAGEB2, VWF, ATP2B1, ABCC3, HAUS3, TM4SF1, KLHL23, GPX3, NSMF, RUBCN,
POMZP3, SMTN, MYO1B, AP1S2, CXCL1, ZMYM2, ANPEP, HOXA5, MICALL1, SPRY1, ACSM3, KLHDC10, CX3CL1, RAD23B, GUCY1A1, BAG2, CAMK2N1, ATAD2, EHD2, GTSE1, CYP1B1, CDH6, CCDC86, NRP1, KIF23,
RAP2C, SNX10, CD44, TNIK, OSMR, EREG, GREB1, PLIN2, SYNM, DEFB1, HIP1, FUCA1, MITF, ARHGEF3, MET, FGFR3, LY6E, DCX, STUB1, DCAF10, MCM3AP, DNAJC12, RPS6KC1, MGLL, TAF15,
CNN1, RPL39L, PNMA1, DNMBP, FBXO5, TUBB2A, SRC, NR2F2, KIF14, CLOCK, SMPDL3A, MAP7, FNBP1, SUB1, CTBP1, SLC10A2, IQCE, SPAG1, KCNJ16, RELN, MARCKSL1, DES, LGALS2, ENPEP, KCNG1,
FHL1, PLAC8, SVIL, ZNF217, KIF5B, COL4A5, PDZK1IP1, TBC1D8, BMI1, PLCB1, AGRN, FOXF1, HMGN3, TGFBR2, CPB1, PAEP, LPCAT1, SRPX, MATN2, ADGRA3, SHLD2, ALDH1A2

Down-regulated or lower (243):
ADA2, ADAM12, ADIRF, AGPAT2, ANG, ANXA1, ATP9A, BANK1, BCL2A1, BGN, BMP2, C2, CALB1, CBS, CCN2, CD164, CD19, CD22, CD55, CD59, CD79A, CD9, CDC20, CDH1, CDO1,
CDS2, CEMIP, CFH, CHAC1, CHI3L1, CKMT2, CNMD, CNPY3, COL10A1, COL11A1, COL14A1, COL16A1, COL5A2, COL8A2, COMP, COMT, CR2, CRABP1, CRISPLD2, CSTA, CXCL10, CXCL11, CXCL13, CXCL9, CYB561,
CYB5A, CYP4F3, CYTL1, DACT1, DCN, DDIT3, DDX47, DEPTOR, DKC1, DKK3, DNAJA3, DNAJB9, DNTT, DOK5, DSP, ECM2, EFEMP2, EGFL6, EIF5A, EPCAM, ERP29, FAM162A, FAP, FBN1, FBXO2,
FDX1, FERMT1, FKBP1B, FMOD, FOXO1, FRAT2, FXYD3, FZD5, GALNT3, GBP1, GCH1, GFPT2, GINS1, GJA1, GPI, GPX1, GPX2, GREM1, GSTP1, HERPUD1, HK2, HLA-B, HOPX, HSD17B12, HSPA6,
HSPE1, HTR3A, ID3, ID4, IDO1, IER2, IFITM1, IFRD2, IGLL1, IKZF1, IL1RN, IL2RG, INHBA, IRF1, IRS2, ISG20, JMJD6, KCNN4, KCNS3, KLF5, KRT7, LAMP5, LAT2, LGMN, LGR5,
LRRC15, LSR, LTA4H, LTB, LYZ, MAT2B, MECOM, MFAP2, MINDY1, MME, MMP11, MMP12, MMP9, MT1E, MT1F, MT1G, MT1H, MT1HL1, MT1M, MT1X, MT2A, MXRA7, MYBPC1, MYL6B, MZB1,
NAP1L3, NEBL, NEFH, NEK7, NPIPB3, NREP, NUPR1, OGT, OPTN, ORM1, P2RY13, P4HA1, PAX5, PCNA, PDGFRA, PEBP1, PGGHG, PGK1, PLBD1, PLCB4, PLEKHB1, PLS3, PLXNC1, POU2AF1, PPP2R2B,
PRKCQ, PRRX1, PSAP, PSMC3, PUS7, PWP1, RARRES2, RCL1, REEP5, REXO2, RFTN1, RGS16, RGS4, RNF34, RRP12, RRS1, RUBCNL, RUNX1, S100A6, S100B, SCG5, SCGB2A1, SCNN1A, SCPEP1, SCRG1,
SERP1, SFRP4, SIRT3, SLC16A1, SLC2A1, SLC2A3, SLC39A14, SNAP23, SNX11, SNX5, SOD2, SPHK1, SPIB, SPINT2, SRSF1, SRSF5, STAR, STK38L, SYBU, SYNDIG1, TCF12, TCL1A, THBS2, THY1, TIMM13,
TMEM230, TMEM87A, TMPRSS3, TMT1A, TNFSF4, TOX, TPD52, TPST2, TRIM22, TSPAN8, UCHL1, UGP2, VEGFA, VPREB3, VSNL1, ZMIZ1, ZNF586, ZNF589

Gene list: Ropivacaine
